# HK1

Organism: Homo sapiens
Source: Enrichr library LINCS L1000 CRISPR KO Consensus Sigs
Set type: genes differentially expressed after knockdown, knockout, mutation or overexpression of the named gene
Resource: https://maayanlab.cloud/sigcom-lincs/#/Download

Up-regulated or higher (246):
LIF, GCH1, KANK2, ISG15, COL15A1, TOX, IL32, EEF1A2, PDE3B, SOAT1, NR2F2, SCG5, CTSC, SLIT2, ERGIC2, PGC, PXDN, ITPR3, THBS2, ASNS, PLLP, TYRP1, ODAM, TSPAN8, CFB,
MAF, ANXA3, NELL2, LAMP3, RALA, HSPH1, SOBP, TENT5A, OPHN1, DCN, PPIC, OSR2, PLEKHA5, GAS1, OAS2, SERPINF1, IFI44L, PRUNE2, PKP2, IGF1, EXOC5, ADGRG2, CCN2, SNX7, TUBB2A,
PLA2G4C, CD99, DENND2D, ANKRD10, PCOLCE, SPON1, ALDH1A2, OGN, KRT1, PLIN2, PEG10, PDHX, MXRA5, NDRG4, DHCR7, SPON2, AZGP1, CILP, HSPA1A, HERC6, VPS72, STK26, SFRP4, APOA1, INPP5A,
PLA1A, SULT1C2, NES, CYB5R2, CCNG1, TFF3, ETV1, C1R, ABCB1, CPE, MAGEA1, HIPK3, ATF3, XAF1, REEP1, ADH1B, MAGEA4, TMEM45A, RUNX1T1, UBE3C, LYZ, MFAP4, SAMD4A, IFI44, SLC25A46,
TCN1, DLAT, MSLN, MOXD1, PAM, CFI, CCL19, OAS3, MORC4, EGR1, INPP4B, HSPA4L, ANO1, ALB, KLHL41, LRIG1, GALNT6, NR2F1, DNM1L, RPS6KA3, FXYD6, IFIH1, SYBU, NID1, PTCH1,
MAGEA12, GATA6, FUT8, AGR2, HEATR1, RSAD2, TM4SF1, PHLDA1, OLFML1, GPC3, C1S, EPCAM, RFX5, IFI16, WT1, MYO6, IFIT1, FAR2, MX1, MAMLD1, A2M, SLC12A2, TTR, LGALS3BP, NFATC3,
IFIT3, ZKSCAN1, USP18, SGCE, BCHE, PTPRN2, MGP, DHRS2, OAS1, C7, EGFL6, ROBO1, SERPINA5, ALDH1A3, ECM1, PEG3, ALDH1A1, AKAP12, FIS1, APOD, MBP, DDX60, KLK10, GAPDH, EGR3,
PDLIM2, EMP2, PTGIS, IFI27, SRSF1, PNMA1, MXRA7, TRIM32, APOB, TYMS, FAP, AMDHD2, IL17RB, EGR2, CTSK, GPNMB, FBLN5, ANK2, BST2, SRPX, ASCL1, THBS4, LAP3, PLAC8, KLK11,
RETREG1, NAV3, FGFR1, CYP1B1, ABHD6, CLIC5, MAPKAPK2, OASL, GPRC5B, COL16A1, CCL5, AGPS, MX2, HERC5, SELENOP, RAMP1, ISLR, RGL1, CACNA1D, IGFBP2, PLCB4, JAK1, CYP1A1, DPT, TLE1,
CHEK1, GAB2, FBN1, SCD5, MATN2, ACSL1, RBP1, IFI6, DLC1, F2R, CCN1, ISL1, TGFBR3, GATM, LMO4, AK1, CANT1, ASS1, SMAD1, LAMB1, CTSH

Down-regulated or lower (243):
ABCC3 ACAT2 ACSM3 ACTR5 ADH5 ADIRF ADK ADM AHSP AKAP8 AKR1C3 ALDH1L1 AMD1 ANGPT1 ANGPTL4 ANPEP ANXA4 AQP1 AQP3 AREG ARHGEF9 ARNT2 ASPH ATP13A3 ATXN10
AVPI1 BAMBI BASP1 BCL11A BHMT BID BLVRB BPGM CA12 CA2 CA4 CAPG CAPN1 CASP2 CAST CCDC92 CD14 CD200 CD86 CD9 CDS2 CEACAM7 CHST2 CLCA4 COL4A5
CP CREB3L2 CRIP1 CRIP2 CRYAB CRYM CSGALNACT1 CTNND1 CXCL14 CXCL9 CXCR4 CYBB CYBRD1 DCXR DDN DEPTOR DHDDS DHRS9 DMD DSE DYNLT1 EAF2 EDN1 EHBP1L1 EIF5A
EMP3 EOGT ERBB2 EREG ERLIN1 EVI2A EZR F3 FAM13A FAM162A FBXL5 FCER1A FCGBP FCGR2B FOXG1 FST FTH1 FXYD2 GATA1 GFAP GJA1 GLUD1 GNG11 GPX1 GPX3
GSTO1 GSTP1 GUCA2A HBD HBZ HEY1 HGD HILPDA HK1 HK2 HS2ST1 ICAM4 ID1 ID3 ID4 IDO1 INHBB ITGA2B ITGAE JCHAIN KLF1 KLHL9 KRT13 KRT14 KRT15
KRT5 KRT7 LEFTY1 LEPR LIN28A LMO3 LOX LPAR1 LST1 LTA4H LTBP1 LXN MAN1A2 MAOA MAP3K5 MAP7 MFGE8 MID1 MINPP1 MIOS MMP12 MS4A12 MT1E MT1M MT1X
MT3 MUC1 MXI1 MYOF MZB1 NAV2 NDFIP1 NNMT NOTCH1 NOTCH3 NPTX2 NRGN NTRK2 NXT1 OPN3 P3H2 PDLIM1 PDP1 PDZD8 PER2 PF4 PHACTR2 PIK3CB PIM2 PLAAT4
PLCB1 PLOD2 PLPP3 PPBP PPOX PPP1CB PPP1R3C PRKAR2B PRODH PTP4A2 PTPRK QKI RAPGEF2 RARRES1 RFNG RGCC RIDA RNASE6 RNF5 RPA3 RTN3 SALL1 SAT1 SDC1 SEC24A
SEMA6A SERPINI1 SGMS1 SH3BGRL SH3YL1 SIK1 SLC14A1 SLC15A2 SLC16A4 SLC22A5 SLC30A1 SLC39A8 SLC6A8 SLPI SOD2 SPINT2 SRGN ST6GAL1 STAU1 STC1 SV2A TAL1 TALDO1 TARDBP TBXA2R
TCF7L1 TFDP2 TFPI2 TFR2 THEMIS2 TMED5 TMEM158 TMEM47 TNFRSF11B TOR1A TP53I3 TRAPPC3 UBE2J1 VAV3 YPEL5 ZBTB18 ZFP36L2 ZG16
